Organism: Mus musculus
Source: Enrichr library SysMyo Muscle Gene Sets
Set type: genes differentially expressed in disease samples or models against controls
Resource: http://sys-myo.rhcloud.com/

Up-regulated or higher (99):
1700001O22Rik, Abcc4, Agap1, Aldh18a1, Aldh1l2, Amfr, Arhgap44, Asns, Atf5, Atf6, Brca2, Cars1, Ccnd2, Cct6a, Cdh4, Cdkn1a, Cenpq, Chac1, Cks1b, Comtd1, Cyb5r1, Cyfip2, Cyp2b10, Ddrgk1, Dnajb9,
Eprs1, Fam107a, Fam117b, Ficd, Fkbp5, Gars1, Gatad2a, Gclm, Ggcx, Gphr, Gpt2, Hadhb, Heg1, Hikeshi, Hsph1, Iars1, Irak2, Jdp2, Kcna5, Klf3, Lgalsl, Lnx1, Manf, Mars1, Mcf2l,
Meig1, Mthfd2, Mtmr4, Mtmr9, Mtss2, Myh7, Nars1, Pcdh17, Phgdh, Plekha3, Popdc3, Pparg, Ppp1r11, Prlr, Prox1os, Pwwp2b, Pycr1, Rbm8a, Reps1, Rgs7bp, Rin3, Rps5, Sars1, Selenos, Slc10a6,
Slc6a19os, Slc7a5, Slitrk3, Sord, Sox18, Spats1, Spcs2, Srp68, Srr, St3gal5, Stt3b, Tbx3, Tmem248, Trib3, Tsc22d3, Tspyl5, Uchl1, Uevld, Wfs1, Xbp1, Ybx3, Ywhag, Zbtb16, Zeb1os1

Gene list: MGS773 Murine age13wk heart AC5 transgenic v WT GSE11887
Study: GSE11887
